Organism: Homo sapiens
Source: Harmonizome dataset NIBR DRUG-seq U2OS MoA Box Gene Expression Profiles
Set type: drug perturbation
Association: gene-drug perturbation associations by differential expression of gene following drug perturbation
Measurement: gene expression by RNA-seq

Increased expression (7):
- RHOG (ras homolog family member G)
- PPDPF (pancreatic progenitor cell differentiation and proliferation factor)
- GAPDH (glyceraldehyde-3-phosphate dehydrogenase)
- MRPS11 (mitochondrial ribosomal protein S11)
- RPL18A (ribosomal protein L18a)
- RPL18 (ribosomal protein L18)
- ELOB (elongin B)

Decreased expression (6):
DHRS2, SH3BP1, GATAD2A, RAB5IF, RHEB, FOXK1

Gene set: BB-28-CT35_1uM
Dose=1uM, (1R)-9-[(3R,4R)-1,3-dimethylpiperidin-4-yl]-8-(2-fluoro-4-methoxyphenyl)-1-methyl-3,5-dihydro-1H-[1,2,4]triazino[3,4-c][1,4]benzoxazin-2-one, PKC theta inhibitor targeting PRKCQ (Novartis, 90220857)
Link: https://pubchem.ncbi.nlm.nih.gov/compound/90220857
